NCL
Homo sapiens, Harmonizome dataset CM4AI KOLF21J CRISPRi Gene Perturbation Atlas

nucleolin. Nucleolin (NCL), a eukaryotic nucleolar phosphoprotein, is involved in the synthesis and maturation of ribosomes. It is located mainly in dense fibrillar regions of the nucleolus. Human NCL gene consists of 14 exons with 13 introns and spans approximately 11kb. The intron 11 of the NCL gene encodes a small nucleolar RNA, termed U20. [provided by RefSeq, Jul 2008] (NCBI Entrez Gene Database, 4691)

Set type: gene perturbation
Association: gene-gene perturbation associations by differential expression of gene A following perturbation of gene B
Measurement: gene expression by RNA-seq

Increased expression (410):
ZNF20, SLC39A3, TRABD, ZNF497, ZNF594, MAPKBP1, LDB3, CC2D1A, ZNF526, FST, CLK3, IRAK1, FOXO6, ZNF746, CDC50B, DUS4L, MFSD2A, TMEM63C, KCTD11, POLR3H, MFAP4, ERV3-1-ZNF117, PPP1R18, KCNH2, ULK2,
HABP4, DNAH3, GMPPA, UBE2D4, PIGW, OPTN, EPHB1, TCF19, ALG12, BMP6, ZNF836, ZNF213, RIT1, SLC25A45, IYD, GSTM3, ESRRG, NOL3, FMNL1, HSD3B7, SLC15A2, MEGF9, FAM131B, ZNF500, EHHADH,
SLC26A5, IQCK, MADD, ADGRE2, TANGO2, ATG9B, IRAK3, TMEM240, CDNF, PDLIM3, ROBO3, SLC26A6, CCM2L, KCNB1, VPS18, TRPC6, ADCK5, ST8SIA4, NOP9, TUBG2, LGALS3, BMP2, ZFYVE27, ZNF154, NMNAT1,
SLC43A1, ASNS, HBEGF, TMEM167B, SAXO2, FGF7, MIXL1, VSIG10L, GPR153, SLC10A7, BIVM, GNRHR, GPATCH3, GNG11, TNFAIP6, ZNF454, RET, HECTD3, SSTR2, TNIP1, NPY5R, MED16, SLC5A12, UBE2U, TFR2,
PRSS36, FAM229B, COX15, NALCN, TDRD5, CACNB3, SARDH, TFPI2, PNPLA6, MASP1, ANO9, APOBEC3D, CEACAM1, RHCE, HTRA2, GOLGA6L10, ADGRG6, RNF144B, RASD1, SPATA2L, CCDC102A, CDKL3, ZBTB22, PCTP, PAF1,
MAP6D1, SMTNL2, VWA5A, SPATA24, FKBP7, BEND5, POGLUT3, GUCY1B1, EOLA2, CCDC163, WASHC1, MEIOC, IQANK1, SHLD3, RLIG1, CRPPA, H3C1, ELFN1, ACAP1, GOLGA6L7, MMUT, ITPRID2, MINDY1, RTL8B, MARCHF1,
SEPTIN4, NDP, CP, GRHL1, ST8SIA3, SPDYE1, ACTRT3, ELAVL3, ATP13A1, CDX4, LRFN3, KLHL31, PEX6, ANGPT2, PMPCA, PDE6B, INHBA, SLC33A1, ELF3, PLEKHG2, ZMAT5, TMOD1, ZNF852, ZNF584, PRB3,
GGT1, ZNF28, ESR2, A2M, ZNF256, PRR14, CCDC126, CRACR2A, EXOC3L2, ZNF860, EID3, PDE1C, LTBP3, SLC25A14, IRF8, CCNG2, AKR1D1, LRP10, CBLN1, ATP12A, VASH1, RNF103, LXN, NFATC4, SLC6A16,
ZNF625, KLF8, ZNF543, ZFPM1, OXSM, RNFT1, DCLK2, CACTIN, TMEM204, ATP6V1E2, SEC14L5, KCNN3, THNSL2, CCDC180, DDHD2, PHF1, DRD4, CCDC22, SNX31, TADA2B, PALM, PWWP2B, MANSC1, ENDOV, TMEM109,
TMCC3, YAF2, NEK8, DCAF12L2, DCAF12L1, ARHGAP27, OGFRL1, GRK6, TCTN1, PSMD3, POLD4, CERS1, DYDC1, RAP1GAP, ANKAR, RFX8, ZFP69B, ITGA5, ADAM12, OTP, BCL3, EXD3, DONSON, HFE, RASA3,
ITGA4, MAGEL2, ADAM11, MAGEH1, CHST3, NLRP14, CFP, EVI2B, SLC18A2, TEX29, SYP, SMPD3, IFT56, N4BP2L1, KCTD16, ARL9, BBOX1, CRYBA4, PLCL1, GADD45G, NADSYN1, TTC12, SFRP4, LRRK1, SCUBE2,
CHST15, FLRT1, HMBS, PLCD1, HSD11B1, YBX2, CBLL1, NCR1, TYMP, CHST10, ZCCHC18, MSANTD1, LAT2, ZBED8, TESK1, IRX3, ZNF737, GPRASP2, PPP1R3C, APCDD1L, ADAMTS17, PEX11B, KRTAP13-4, MAFK, FITM2,
PPEF1, RTN4RL1, ZBBX, MEIOB, TMSB15B, GRIK1, ANXA3, PGM5, ADRA1A, NCKAP5, NTNG2, ANGPTL4, ANGPTL1, FOXO4, INPP5K, AHSP, SYTL5, PDGFA, ZNF484, PBXIP1, LIG4, PICK1, FZD4, SNAI3, KANK4,
GSAP, MAP3K3, OR1B1, MAGEB17, SMCO2, TMEM54, IL12A, AZIN2, TBC1D25, ZNF382, GRM1, GPER1, TWIST2, ZXDB, CMTM1, SERPIND1, TSPAN31, SLC27A2, C11orf68, SLC27A3, PRSS21, CTNS, TAF1B, MMAB, PPP1R3B,
PTRHD1, TRIB2, CA14, DNAAF10, ANKH, NFKB1, CPEB4, MYLK, SEMA5B, PTN, NCS1, CNEP1R1, GSS, C18orf54, TMEM44, CIPC, DIMT1, NCEH1, CENPM, ZNF7, ZBED11, ZNF140, PHF8, ANKUB1, EMP3,
ZNF232, SALL3, GUSB, DDX25, ESPL1, FZD2, ACOT11, WDR37, PTPN21, SRGAP3, TAPT1, TMEM132A, FBXO31, NBPF11, MAP3K5, PLXNB1, GTF2H5, CEP68, CADPS2, WASHC2A, PHF5A, NUP93, CEP128, CCT2, CCNY,
TLE5, DNAJC17, NES, DNAJB11, SLC7A8, SNRPG, TSR2, C12orf43, SOHLH2, PPP2R1B

Decreased expression (169):
MTLN, EMID1, FAM234A, NOAZFP, TTC14, STXBP2, ALKBH8, RPP25, ZC2HC1A, HSDL1, GSTO2, PDHA1, DZANK1, MEX3D, PRKCE, TM9SF1, ANKRD13A, PDE10A, TAF5, CLHC1, ZSCAN32, EVI5L, BCL10, F2R, BAG3,
TFIP11, ACAD10, POLG, AXIN2, DOCK6, ORAI3, DNER, ZNF37A, ZNF518B, AFMID, ZNF438, PEX3, HYPK, NSDHL, ATP2A3, MPP7, ITPRIPL1, STAP2, DHRS1, RHOG, IKBKE, CPE, ADORA2B, ADA2, FJX1,
ZNF629, MKRN2, MRI1, UBL7, YAE1, ARHGAP31, TEDC2, NOL4L, ZNF585B, RAB29, FOXRED2, CCDC178, NCBP3, NTAQ1, EZR, ADD2, GPX8, MASTL, FARP2, SLF2, AEN, NBN, FAM216A, C1S, RIOK1,
PPCDC, DYNLRB1, PRPF18, CHAC2, CFAP95, ZNF627, PPIL4, MTUS1, ISCU, TICRR, FBXO28, MPV17, CNOT9, SAP130, JPH4, MICOS13, LUZP1, VPS33A, IRF2BP2, H1-3, PLD3, ARHGAP42, PHF14, NPM3, PWWP2A,
CYB5A, ARF4, CHMP3, CBFA2T2, PDCD6IP, CNN2, PRKN, CDKN1B, ROGDI, TLE1, BACC1, CLPTM1, P4HTM, MTMR3, ZKSCAN7, SLC29A3, BCL2L1, HDX, MSTO1, RELL2, SCARB1, GDI2, TERT, TIPRL, NSUN4,
LMAN2, HERC5, RFTN1, MED29, CDCA8, DDT, MICOS10, UBFD1, ATXN7, LEPROT, BID, SINHCAF, MDK, HARS1, DCAF12, TMEM205, HPS3, CHTOP, ZNF595, DOCK2, FAM20B, SLC35F2, MEAK7, ZNF425, KIAA1549L,
CEBPB, DNAJA3, TNNI3, MOCS1, ATN1, ZCCHC2, ZNF616, FNTB, NPTX1, KANSL3, IL34, KCTD7, PDE12, DEDD, FUNDC1, NEK6, CFAP36, TXNIP, KMT2A
